Organism: Mus musculus
Source: Enrichr library Gene Perturbations from GEO
Set type: genes differentially expressed after knockdown, knockout, mutation or overexpression of the named gene
Resource: http://www.ncbi.nlm.nih.gov/geo/

Up-regulated or higher (345):
4921521D15Rik, A730089K16Rik, Abcb10, Abcb4, Abcb6, Abcg2, Ackr1, Adam10, Add2, Adrb2, Aftph, Agpat4, Ahsp, Alad, Aldh1a1, Ampd3, Ank, Anp32e, Apeh, Apol11b, Apol8, Aqp1, Arid3a, Arl4a, Arl6ip1,
Arrb1, Dok1, Asb1, Atf1, Atosb, Atp5if1, Atp5mk, Atp5pb, Azin1, Bag1, BC094435, Birc5, Blvrb, Bmp2k, Bsdc1, Bsg, Btg2, Bud31, Ca2, Cat, Ccdc71l, Ccna2, Ccnb1, Ccnb2, Ccne2,
Cd14, Cd24a, Cd74, Cdc42ep3, Cdca8, Cdk1, Cdkn1b, Cdkn2d, Cdkn3, Chac2, Chchd2, Cks1b, Cks2, Clcn3, Cldn13, Clk1, Clk3, Cln8, Cltc, Cmas, Cmpk2, Cox6b2, Cpeb4, Cpox, Creg1,
Ctse, Ctss, Cul4a, Cyb5a, Dapk2, Dck, Dcun1d1, Ddx5, Dek, Dennd4a, Depdc1a, Dhrs11, Dnajb2, Dnajb4, Dyrk3, Ear1, Ect2, Eif1, Eif2ak1, Eif2s2, Eif5, Emilin2, Epb42, Ermap, Fam117a,
Fbxo30, Fbxo34, Fbxo9, Fcho2, Fech, Fhdc1, Foxo3, Frmd4a, Fryl, Fth1, Ftl1, Fzr1, G6pc2, Gadd45a, Gata1, Gclm, Gcnt1, Glrx5, Glul, Gm10268, Gm16793, Gm20161, GM6453, Gm6788, Gm7334,
Gm7609, Gm8203, Gm9706, Gpbp1, Gpcpd1, Grina, Gtf2a2, Gtf2e2, Gtpbp2, Gvin1, Gypa, Gypc, H2-Aa, H2-Eb1, H2-T23, H2bc4, H4c3, Hba-x, Hbb-b2, Hbb-bh1, Hbb-y, Hectd1, Hectd4, Helz2, Hemgn,
Herc1, Higd1c, Hipk1, Hk1, Hmbs, Hnrnpa2b1, Hycc1, Ibtk, Icam4, Ifi27, Ifi35, Ifrd2, Ift140, Igtp, Inhca, Irf9, Irgm1, Isg15, Itga2b, Jpt1, Kcnn4, Kctd20, Kdg4, Kel, Klf1,
Klhdc2, Kmt5c, Kpna2, Lbr, Lgmn, Lmo2, LOC100503721, Lpin2, Luc7l3, Macir, Mad2l1bp, Map1lc3b, Map2k1, Marchf8, Mff, Mfhas1, Mgst3, Mims2, Mki67, Mllt3, Mpst, Mtfr1, Mylip, Nadk2, Nars1,
Nbr1, Ndrg2, Ndufb9, Nfe2, Noct, Nt5c3, Nuf2, Nusap1, Nxpe2, Oasl2, Odc1, Paqr9, Pbk, Pcmtd2, Pdzk1ip1, Pepd, Picalm, Pigq, Pim1, Plaat3, Pnp, Pnp2, Ppdpf, Ppm1b, Ppp1cb,
Ppp1r13b, Ppp1r15a, Ppp2r1b, Prc1, Prdx2, Prokr1, Prpf18, Pttg1, Rab18, Rab5a, Rab8b, Rad21, Rad23a, Ran, Ranbp10, Rbm38, Rfk, Rgcc, Rhag, Rhd, Rnf123, Rnf139, Rnf145, Rpl14, Rpl14-ps1,
Rpl17-ps9, Rpl35, Rps12, Rrm2, Rsad2, Scart1, Scoc, Sec62, Serinc1, Serinc3, Sertad2, Slc16a1, Slc25a51, Slc30a1, Slc30a9, Slc38a5, Slc3a2, Slc43a1, Slc43a3, Slc4a1, Slfnlnc, Smap1, Smc2, Smc4, Snca,
Snx15, Sowaha, Sox6, Sp3, Spns2, Spta1, Sqstm1, Srp14, Ssbp3, St3gal5, Stk17b, Stradb, Suco, Swt1, Tal1, Taldo1, Tbcel, Tcp11l2, Tent5c, Tfdp2, Tfrc, Tgtp1, Tmcc2, Tmem131, Tmem14c,
Tmem51, Tmod1, Tmx1, Tnfaip2, Tnk2, Trak2, Trim10, Trim59, Tspan33, Tspan8, Tspo, Tspo2, Tuba1c, Tuba4a, Tubb4b, Ubac1, Ube2b, Ube2c, Ube2h, Ube2o, Ube2s, Ubp1, Unkl, Urod, Uros,
Usp18, Usp25, Usp32, Usp33, Usp7, Vbp1, Vcp, Vdac3, Vopp1, Wdr26, Wdr81, Xpo7, Yipf4, Yod1, Ypel4, Ypel5, Zfand6, Zfp420, Zfp790, Zfpm1

Down-regulated or lower (254):
Bnip3l, Wnk1, Epx, Btg1, Rps3a1, Prxl2a, Wfdc21, Blnk, Thbs1, Lgals3, Rhob, Myl6, Rac2, S100a6, Zfp36l1, Emp3, Rpl6, H2ac23, Tyrobp, Gpx1, Rpl11, Trem3, Prg2, Ranbp1, Igha,
Slc25a39, Tpt1, Ccnl1, Hp, Ngp, Zfp36, Klf2, Coro1a, Rpl3, Fpr2, Arhgdib, Tmsb10, Adipor1, Ero1a, Igkv6-23, Hspd1, Rpl21, Hsp90ab1, Eif5a, Hba-a2, Gabarapl2, Klf4, Evi2b, Iscu, Macroh2a1,
Rps29, Prdx5, Npm1, Gm10923, Lcn2, Pou2af1, Gm8225, Ccndbp1, Niban3, Fam220a, BC035044, Fau, Iglc2, Rps23, Serp1, Mpo, Retnla, Cerk, Itgam, Rplp0, Arrb2, Crip1, Ppia, Sh3bgrl3, Eif4a2,
Rpl31-ps12, Rpl39-ps1, Ifi30, LOC100503055, Gm6756, Prdx3, Alox5ap, Jchain, Ubb-ps, Rps6-ps2, Cdc25b, Cbfb, Vpreb3, Mmp9, Gm16374, Nfkbia, Pabpc1, Nop58, Eef1b2, Ghitm, Oaz1, Rpl26, Itgb2, Mzb1, Anxa3,
Dusp1, Rpl10, Rpl36a, E430024C06RIK, Cybb, Pde2a, Prtn3, Hsp90b1, Rpl10a, Rps2, Igkv8-30, Ppp1ca, Egr1, Lyz2, Vim, Pfn1, Gm1070, Anxa2, Atp1b1, Specc1, Cnn2, Cd52, Akap12, Hnrnpa0, Iglc3,
Pkm, Actb, Lsp1, Cd69, Ly6d, Snhg8, Rpl35a, Ctsg, Pygl, Ceacam1, Pgam1, Ptpn6, S100a9, Pglyrp1, Gda, Rps26, Lrg1, Atp5mc3, Msra, Rps8, Hagh, Ccl3, Degs1, Dusp6, Mcpt8,
Pgls, Ltf, Rps6-ps4, Rpl32, Snx2, Camp, Fos, Actg1, Fcer1g, Rps17, Tecr, Psme1, Rnaset2b, Ncf1, C1qbp, Slpi, Dstn, S100a4, Spib, Ier2, Xist, Ly6c1, Coxfa4l3, 1200015M12Rik, Ear2,
Rgs2, Gpi1, Pgk1, A130040M12Rik, Cd59a, Gmfg, Rpl13, Lamtor4, Plbd1, Rpsa, Gm4076, Gng10, Rec114, S100a11, Klf6, Oaz1-ps, Cd36, Cyba, Tuba1b, Gm10709, Tspan13, Rps5, 3930401B19Rik, S100a8, Myb,
Diaph3, Klhl6, Lilrb4a, LOC100504949, Arpc2, Ptma, Bach2, Smarca4, Gm6402, Capzb, Nme2, Lyz1, Fis1, Jun, Rnf11, Rhog, Tmsb4x, Cd79b, Rpl18a, Pafah1b3, Cd72, Ybx3, Ldha, Tifa, 2500002B13Rik,
Igkv12-46, Lcp1, Gm2710, Arhgdia, Actr3, Eno1b, Hbb-b1, Mmp8, Rplp1, Gm9748, Alas2, Arpc1b, Rpl7a, Rps4x, Plac8, Fbxw22, Lgals1, Rps16-ps2, Rps14, Psmd8, Ighm, Rpl39, Rpl38, Anxa1, Jund,
Eef1a1, Pebp1, Ifitm6, Cd177

Gene set: Bcl11a KO mouse GSE28333 sample 1542
Study: GSE28333
